Doxorubicin-3 mg/kg in Saline-Rat-Bone marrow-3d
Rattus norvegicus, Enrichr library DrugMatrix

Set type: genes differentially expressed in rat or human cells and tissues after a compound
Resource: https://ntp.niehs.nih.gov/drugmatrix/

Up-regulated or higher (324):
Abi3bp, Acaa2, Acta2, Adamts9, Adgre5, Aif1, Aldh3a2, Alox5ap, Anpep, Anxa1, Anxa5, Apoa1, Apobec1, Apoe, Arap1, Arhgap18, Arhgap45, Arhgdib, Arhgef3, Arl8b, Arrb2, Atp2b1, Atp6ap2, Atp6v1a, Atp6v1f,
Bcap31, Bri3, C1h19orf12, C1qa, C1qb, C1qc, C2, Capg, Card19, Cavin2, Cavin3, Cbln2, Ccdc136, Ccdc80, Ccdc92, Ccl2, Ccl5, Ccl6, Ccng1, Cd44, Cd63, Cd74, Cdc42, Cdc42ep3, Cdkn1a,
Cdkn1c, Ceacam1, Cebpd, Cela1, Cert1, Cfl1, Chchd3, Chmp5, Chst12, Clec4a3, Clp1, Clu, Cma1, Col4a1, Col6a1, Cotl1, Cox5a, Coxfa4l3, Cpa3, Cpne3, Cr1l, Crym, Cs, Cstb, Ctla2a,
Ctsf, Ctsh, Ctss, Cxcl12, Ddx27, Ddx6, Degs1, Dgat2, Diaph1, Dlc1, Dnase1l3, Dock8, Dstn, Dusp2, Dync1i2, Dynll1, Ehd1, Ehd2, Ethe1, Evi2a, F5, Fabp4, Farsb, Fbxl5, Fcgr1a,
Fcgrt, Fcna, Fermt3, Fgl2, Fhl1, Flna, Fmnl1, Fmo1, Fth1, G0s2, G3bp2, G6pd, Gabarap, Gas2l1, Gbe1, Gda, Gja1, Glmp, Glul, Gmfg, Gp5, Gpihbp1, Gpnmb, Gpsm3, Gpx3,
Gpx8, Grn, Gsap, Gstp1, Hck, Hmgb2, Hp, Hspa5, Hspa8, Ibsp, Id1, Id2, Id3, Ifit3, Ifngr1, Ifrd1, Il16, Il1b, Ilk, Inpp5b, Irf1, Itgb2, Itm2c, Kdelr2, Klf6,
Lamp1, Lamp2, Lamtor1, Lamtor4, Lat, Lcn2, Lcp1, Lcp2, Ldha, Ldhal1, Lgals1, Lgals3, Lgalsl, Lilrb4, LOC100910973, LOC120101643, LOC366772, LOC498277, LOC685020, Lrg1, Lrp1, Lrrfip1, Lsp1, Lum, Lypla2,
Lyve1, Lyz2, Maf, Map4k2, Ebf3, Marcks, Metrnl, Mfn2, Mgmt, Mgst1, Mmp9, Mrfap1, Msl1, Msrb1, Mxd4, Myadm, Myh9, Ndufb8, Nedd4, Nfe2l2, Nin, Ninj1, Nisch, Nkg7, Notch2,
Npc2, Npy, Numb, Oas1k, Ogfrl1, Orai1, Ostf1, P2rx1, Pcolce, Pdlim1, Pgam1, Pglyrp1, Phlda3, Pias1, Pla1a, Plac8, Plbd1, Plpp3, Pnpla2, Pparg, Ppif, Ppp1r18, Ppp3ca, Prex1, Prr13,
Psmb9, Psme2, Ptafr, Ptpn11, Ptpn18, Ptpn6, Ptprc, Ptpro, Pttg1ip, Rab11a, Rab29, Rab5if, Rab6a, Rac1, Ralb, Ranbp9, Rap1b, Rarres2, Rasa3, Rassf5, Rbpms2, Rheb, Rhoc, Rhog, Rilpl2,
Rnasek, Rnasel, Rnf130, Rpl6, RT1-Da, Rtl8a, S100a16, Samd9, Scamp2, Sdcbp, Sdf4, Selenop, Selp, Septin1, Septin4, Septin5, Septin9, Serping1, Sh3bgrl3, Shisa5, Skap2, Slc16a3, Slc40a1, Slc6a4, Slco2b1,
Slpi, Smap2, Smim3, Smpd1, Sod2, Sparc, Sptbn1, Sqor, Srgn, Stat3, Stk10, Stmp1, Sypl1, Tagln, Tagln2, Taldo1, Tbc1d2b, Tes, Tgoln2, Tln1, Tmem176a, Tmem43, Tmem50a, Tpm2, Tpm4,
Tpsab1, Triobp, Tsc22d1, Tsc22d4, Ttyh3, Txn1, Txnip, Tyrobp, Ubash3b, Ubl3, Ugp2, Unc119, Vcam1, Vim, Vmp1, Vsir, Vwf, Wdr1, Wdr13, Wipf1, Ywhah, Zfhx4, Zfp36, Zfp36l1

Down-regulated or lower (276):
Abcb10, Abcb6, Actl6a, Adora3, Akt2, Alad, Alas2, Anp32e, Ap2m1, Arf5, Arhgap11a, Arl4a, Arl5c, Asns, Atad2, Atg101, Atosb, Atp5mc1, Atp5mc2, Atp5mc3, Banf1, Bcas2, Bloc1s2, Bnip3l, Bpgm,
Btg2, Bzw1, C1qbp, Ca2, Calm3, Carhsp1, Ccna2, Ccni, Cd36, Cd37, Cdc25b, Cdc45, Cdca8, Cdip1, Cdk1, Cdkn2c, Cdr2, Cep85, Ckap5, Clk3, Cmtm7, Cnot8, Cnot9, Cnp, Cnppd1,
Copb2, Cops4, Cpeb4, Creg1, Cxxc5, Cyb561a3, Dazap1, Dctpp1, Ddx39a, Dek, Dennd5a, Dhrs11, Dlgap5, Dnajc9, Dut, Ebf1, Eef1b2, Eef1e1, Eif2s1, Eif2s2, Eif5, Emb, Emc6, Espl1, Etnk1,
Ewsr1, Exosc7, Fam117a, Fam120a, Fam174a, Fam89b, Fancd2, Fbl, Fbxo7, Fcnb, Fech, Fem1b, Fen1, Fn3k, Furin, Gars1, Gata1, Gclc, Gclm, Gins1, Glod5, Gpbp1, Gpcpd1, Gpsm2, Guk1,
Gypc, H1f0, H2ax, H2az2, Haus4, Hbs1l, Hdac1, Hemgn, Hipk1, Hk1, Hmbs, Hmga2, Hmgb1, Hmgn1, Hmgn3, Hnrnpa1, Hnrnpk, Hnrnpm, Hopx, Ifrd2, Incenp, Ints13, Ints14, Itpa, Jchain,
Kat2b, Kcnn4, Kel, Kgd4, Khk, Kif15, Kifc1, Pnp, Kmt5a, Kntc1, Lig1, Lig4, LOC120102456, LOC682398, LOC685548, Lsm14a, Lsm5, Luc7l2, Lyar, Macroh2a1, Maf1, Marf1, Mcm4, Mcm5, Memo1,
Mier1, Minpp1, Mki67, Mkrn1, Mmp14, Mpp1, Mpst, Mrpl28, Msl2, Mta2, Mtmr2, Mybl2, Nap1l4, Ncapd2, Ncaph2, Ndufa5, Nedd4l, Nedd8, Nop53, Npm1, Nsun2, Nup210, Nup93, Nxt1, Orc6,
Pck2, Pcna, Pecr, Phb2, Pkib, Ppa1, Ppp1cc, Prc1, Prdx2, Prg2, Prps1, Psmb3, Psmb7, Psmc2, Psmc4, Psmd13, Psmd5, Psme4, Ptp4a3, Ptpa, Puf60, Racgap1, Rack1, Ran, Rbbp7,
Rbm10, Rfc1, Rfc3, RGD1561181, RGD1563521, RGD1564906, Rmnd5a, Rnf10, Rnps1, Rpl10a, Rpl12, Rpl21, Rpl32, Rpl39, Rps10, Rps11, Rps15, Rps17, Rps3a, Rps6, Rps8, Rpsa, Rrm1, Rsad2, Sae1,
Selenbp1, Serbp1, Sf3b2, Sfpq, Sit1, Slc16a1, Slc30a9, Sltm, Snx3, Sod1, Spc24, Srsf5, Stmn1, Stradb, Sub1, Supt16h, Syvn1, Tardbp, Tcf19, Tcp1, Tcp11l2, Tfrc, Tmcc2, Tmed9, Tmem14c,
Tmem256, Tmpo, Top1, Tor1b, Tpt1, Trak2, Trim28, Trir, Tuba1b, Tubb4b, Tubb5, Uba2, Ube2b, Ubl4a, Ubqln4, Ucp2, Urah, Urod, Usp5, Usp7, Wdr45, Xpo1, Xpo7, Ybx3, Ypel4,
Zfand6
